Organism: Homo sapiens
Source: Harmonizome dataset NIBR DRUG-seq U2OS MoA Box Gene Expression Profiles
Set type: drug perturbation
Association: gene-drug perturbation associations by differential expression of gene following drug perturbation
Measurement: gene expression by RNA-seq

Increased expression (25):
FBXW5 CDC20 RPS15 PPDPF RHOG GAPDH RPL18A VAPA UPP1 SLC16A9 EIF4E2 PRAF2 VIM MANBAL URGCP-MRPS24 RPL31 TNNT1 PCBP2 SF3B6 HDGFL2 TIMM17B TCOF1 UBC UCK2 LMF2

Decreased expression (35):
SKP1, DCP1A, AKR1B1, MAGEA1, OCIAD2, SETD2, TANC2, PLA2G15, MAGEA4, TMEM94, COLEC12, COA5, YBX1, RPL4, RECK, FSTL1, ZNF791, MAPK11, APH1A, RPL3, RHNO1, C5orf24, TRAM1, TRIP13, NDUFAF6,
ZNF248, ACTG1, NPM1, SEC14L2, ITM2B, NAPG, JPT1, DPYSL2, HDAC7, PFDN1

Gene list: AB-35-RU30_0.01uM
Dose=0.01uM (Novartis)
